Gene set: CPC013 NPC 24H-trichostatin a-10.0
Species: Homo sapiens
Database: Enrichr library LINCS L1000 Chem Pert
Set type: genes differentially expressed after treatment with a drug or compound
Resource: https://clue.io/

Up-regulated or higher (139):
CCL5, ZNF816, PIN1, GSTA4, BZW1, ERG, C6orf62, CD58, TOR1A, NPAS2, EMG1, DCTD, RIPOR1, DLEC1, CMPK1, AOX1, BTF3P11, GRB10, DPM2, KDM5A, ADAM17, EHMT1, IGHM, EIF3B, AZGP1,
ALG8, CACNB2, RASGRF1, GRN, MINDY1, SLC5A6, DNMT3L, ADIPOR1, TXNDC9, INPP1, DEPDC1, PIK3R3, HGF, ZNF821, GHR, GOLGA1, HSPH1, ZNF586, RASA1, CDK13, ATP6V0E1, XK, PAX8, ZNF83, DDX27,
CTAGE11P, ABHD2, MELK, AP1M2, CLSTN1, HTR5A, CAPN6, ITGA7, KCTD14, ARL4C, CALM1, DLGAP4, AKR1C2, ETV2, C1QB, ZNF91, CTSB, TFCP2, ADARB1, CFH, LAP3, NFIB, CDT1, SLC25A14, EPOR,
CLEC16A, NSG2, RAB3GAP1, NRSN2, CCDC59, CEP76, BAP1, GRIN1, NOL3, ZNF813, NR0B1, CREBL2, CDK10, APOOL, UGGT1, CCR9, BHMT2, ABRAXAS2, ADCYAP1, HMOX2, EPHA3, HESX1, REEP4, CPNE3, ZNF862,
AFF1, ALDH7A1, DAG1, CPED1, CHMP6, DKC1, NOP14-AS1, COPS7B, CD163, CRIM1, SLC14A2, ARID4B, RETREG2, ARHGEF18, ADAP1, CDC40, C1QA, ASPH, SMC1A, C9ORF38, CDYL, TCP10L3, AKAP9, GP9, CTSD,
HNRNPH2, DRD1, CCT6A, C11orf71, DMWD, FADS1, NPEPL1, ACAT2, SRCAP, NR0B2, HPRT1, NHLRC2, GUF1, ARHGAP33

Down-regulated or lower (197):
AARSD1, AASDHPPT, ABCE1, ACSL5, ACTR5, ADARB1, ADCK2, ADCY2, ADCY3, ADGRB1, ADGRE5, AGAP2, AGER, AICDA, AJAP1, AKT1, ALDH1A3, ALPL, ANAPC5, ANK1, ANK2, APOBEC3G, APPBP2, APRT, ARHGAP32,
ARHGAP33, ARPP19, ASB9, ASPH, ATP2A3, ATP5PO, ATP6V1C1, ATP8B2, BAHD1, BAZ2A, BCAM, BCL7A, BCLAF1, BHLHE40, BLCAP, BLK, BMP4, BPHL, BRF2, BTBD3, BTN3A2, C19orf53, C1orf56, CA4, CACYBP,
CALB2, CALCA, CALHM2, CALU, CALY, CAND1, CAND2, CASP3, CCDC81, CD207, CD52, CDC25B, CDC42BPA, CDK16, CDKN2D, CEP72, CETN3, CFLAR, CHMP2B, CHRNA4, CLCNKB, CLEC7A, CNOT6, CNPY2, COCH,
COL10A1, COL11A1, COL16A1, CR2, CREB1, CRHR2, CRISP3, CRK, CRY2, CRYZ, CSGALNACT2, CTDSP1, CTNND1, CTSB, CYP1A1, DTNB, EAF2, ECPAS, EFCAB11, EIF1AX, EIF5A, EPAS1, EPS8L3, ERG28, ESYT1,
ETAA1, ETHE1, EYA2, FAM13A, FASTKD1, FBLN1, FBXO38, FBXW12, FGA, FPGT, FRMPD4, GABRR2, GAPDH, GFPT1, GJA5, GNAO1, GNG5, H2BC12, HAX1, HBB, HDAC6, HLA-DQB1, HNRNPA3, HNRNPL, HOOK1,
HOXB8, ID3, ID4, IER3IP1, IFNA14, IGF1R, IGF2R, IL12A, IL22RA1, ILK, JUN, KCNA6, KIAA0319L, KIF1C, KNL1, LAMP5, MEST, METRN, MFNG, MOG, MSH6, MTFR1, MVB12B, NAV2, NFATC4,
NKAPD1, NOS2, NOX4, NPR2, NR2F6, NRIP2, NRIP3, NRP1, NTRK2, NUCB1, NUCB2, PIGB, POP4, POU2F2, POU3F2, PPFIBP2, PPIA, PPID, PPP2R5B, PPP4C, PSRC1, PTPN13, PUF60, PUS7L, PYGL,
QKI, RADX, RITA1, RPL39L, RUVBL1, SEC22B, SHB, SMG7-AS1, SNCA, SRC, STAMBP, TCF12, TIMP3, TMCO1, TMED5, TOP2A, TRAPPC13, TSSK2, VCL, YME1L1, YRDC, ZCCHC24
